CPC010 HT29 6H-geldanamycin-10.0
Homo sapiens, Enrichr library LINCS L1000 Chem Pert

Set type: genes differentially expressed after treatment with a drug or compound
Resource: https://clue.io/

Up-regulated or higher (123):
IL22RA1, CHST5, CNOT3, PLPBP, CACYBP, CEP85, ZNF91, CDV3, RPA2, TRIM2, BTD, ATP2A3, RETREG2, PRKAG2, CCDC144A, VWA7, MSX1, ZNF586, MCOLN1, PHGDH, BABAM2, HMOX2, IFT81, AKR1C2, CILP,
DICER1, CFH, EZH1, ANXA2P1, APOC4, FBXO24, CTNNA1, CAPN9, C5, SSTR3, CLU, BSPRY, RFPL2, COL8A1, HSP90B1, ERC2, GID8, SQLE, CUL4B, IDH2, PLXDC1, GADD45A, SRGN, EPN2, ARHGDIA,
RADX, SPINK2, RFX1, APOE, BCL6, DIO3, MOG, DNMT3L, ATP6V0E1, KIT, ACTN2, C2CD2L, LMF2, SPN, ADH5, FOXC2, ARTN, NREP, FBXL6, TEDC2, CCL25, CRISP1, CPSF7, ASGR2, C1orf56,
ZNF83, IFI44L, ABR, CNOT8, DTX2, SRC, POP5, PLXNA1, BRCA2, CAPZB, BAX, RNASEH2A, PODXL, HSPH1, MELK, SLC22A1, VEGFA, GTF2F1, CCNA2, SIKE1, ADCYAP1, AVP, ABCC8, SPPL2B, CNKSR1,
RFC5, CNTN1, PPP2R5D, SNAPC3, DPM2, SLC35F6, AKAP10, HAX1, ZNF821, PLS1, ZNF862, SOD2, IL21R, CA14, POLG2, PPIG, IGHM, PLEKHH3, PRB1, IPO9, LAMA3, ASPN, ENSA

Down-regulated or lower (77):
ABCF1 ACKR1 ADM AIP AK4 AKR1C1 ALDH3A1 ALDH3A2 ALX3 AMDHD2 APOA1 ARHGAP35 ARL6IP4 ASGR1 ASMT ATG3 ATP2A3 ATP2B1 ATP6V1E1 BAHCC1 BAZ2A BBIP1 BCLAF1 BLCAP CACNB1
CADM4 CARMIL1 CCNH CDK5RAP3 CHERP CIAPIN1 CLDN7 CLINT1 CR2 CYLD DKK3 DMAC2L DNASE1L1 DPP6 DTNA DYRK1B ELAVL1 FAM149B1 FAM153A FOXG1 FTCD GOLPH3 GPR22 HAVCR1 HEMK1
HFE KCND3 LAMB4 LPGAT1 METTL4 MRPL19 NALF1 NIPSNAP1 NOS3 NPRL2 OPRM1 OR2W1 PCM1 PLCB3 PPP1R17 RASGRP2 RPAP1 RREB1 SH3BP5 SLC26A1 SMNDC1 TMEM109 TMT1A TUBB6 UTP25
ZNF10 ZNF148
